Silenced gene: ZNF281
Species: Homo sapiens
Database: CM4AI KOLF21J CRISPRi Gene Perturbation Atlas, Harmonizome

Up-regulated genes (237):
ABCA13, ACOT12, ADAM8, ADGRB1, ADGRE3, ADORA1, AKR7L, ALG8, AMHR2, APLNR, APOL1, AQP3, ARC, ASAH2, ASCL3, ASDURF, ATF2, ATXN7L1, BAZ2B, C12orf76, C16orf78, C17orf107, C1GALT1, C20orf144, C20orf203,
C2CD4B, C3orf80, C8orf90, CA8, CABP7, CAPN14, CAPSL, CCDC78, CCDC83, CCER2, CCL27, CCNF, CD8B2, CDH10, CDH15, CDK12, CELA2A, CEP164, CETP, CHL1, CKAP4, CLCF1, CLCN1, CLDN34, CLTB,
COXFA4L3, CRYAA, CXCL14, CYP3A7, DDX4, DEFB1, DIO3, DLL4, DLX4, DMRT2, DNAI7, DNAJB6, DPY19L1, DRC12, DRD2, EDN3, EHF, ELF4, ENPP4, EVI2A, EVPLL, EXOC4, FADS6, FAM131C, FAM222B,
FAM227A, FAN1, FBXO22, FCHO2, FGFBP1, FGFR1, FKBP6, FRG2C, FUCA2, G6PC3, GBP6, GHDC, GNRH1, GOLGA8M, GPR20, GPR75, GPRIN2, GTSF1, H4C13, HAO2, HAS1, HCST, HSD11B1, HSD17B2, HTR4,
HYOU1, IL16, IL17RB, IQCF1, KBTBD12, KCNH4, KCNIP3, KLHL12, KLK11, KLK15, KRTAP4-1, LGALS4, LMO1, LPO, LRRC43, LY6G6D, MEIS1, MISP3, MLN, MMP19, MMP2, MPIG6B, MRPS18C, MYCBP, MYO1A,
NAT2, NBN, NDRG1, NDUFB10, NEDD9, NIM1K, NUTM2G, NXF3, OCIAD1, OR10R2, OR2H2, OR51M1, OR9H1, PAX5, PCDHA13, PCDHB10, PCDHB16, PGA5, PHGR1, PHOSPHO1, PIH1D2, PLA2G5, PLEKHA4, PLGLB2, PLPP1,
PMS1, POU2F3, POU4F1, PRDM14, PRH2, PRODH, PRSS12, PSTPIP1, PTGFR, PTPRQ, RAB12, RAD21L1, RAPH1, RAX, RGPD1, RGPD6, RGS2, RHBDF2, RIN1, RLBP1, RMP64, ROM1, RPA4, RPL34, RPS18,
RPS28, RPS8, SAMD7, SCGN, SH2D7, SIAH3, SIGLEC15, SKOR1, SLC15A5, SLC22A6, SLC34A2, SLC5A8, SLC6A2, SLC7A2, SLX1A, SMIM36, SPAG17, SPAG6, SPDYE6, SPINK9, ST8SIA4, STK16, SYCP1, TAS2R19, TERB1,
TH, THBD, TIPARP, TLE7, TM4SF1, TMEM121, TMEM176B, TMEM190, TMEM253, TMEM61, TMEM86A, TMPRSS15, TNFRSF19, TRIM73, TRPC5OS, TSPAN32, TUBA3D, TXN, TYRP1, TYW5, UBE2L5, UNC45B, UNC93A, VAMP4, VPREB3,
VSTM4, WFDC8, XPA, YIPF7, ZCCHC12, ZDHHC7, ZGLP1, ZNF138, ZNF572, ZNF576, ZPLD1, ZXDB
